GSE248858 5 V 7 TCPOBOP MOUSE
Mus musculus, Enrichr library RummaGEO DrugPerturbations 2025

Study: GSE248858
Set type: genes differentially expressed after treatment with a drug or compound
Resource: https://rummageo.com/

Up-regulated or higher (183):
Abcb11 Abcc4 Acta1 Agl Agtpbp1 Alas2 Aldoa Amdhd2 Anxa7 Aox1 Por Arhgap36 Arl8a Arsg Atg16l2 AU040320 Bik Calcr Capns1 Ca3 Catsperd Cblc Cdk18 Chaf1b Clcf1
Cmas Cnmd Col12a1 Col1a1 Csmd1 Csnk2b Scp2 Cyb5a Depdc7 Dio1 Dock8 Dyrk2 Eci1 Ecsit Eef1akmt1 Efcab3 Eif2ak2 Elovl3 Enpp3 Epn1 Erc2 Ercc3 Exoc4 Fam107b Fam110c
Fam171a1 Farp2 Fbxo36 Fez2 Fgd4 Fitm1 Fndc5 Fst Fyb2 Gadd45a Gadd45b Gas2l1 Gbe1 Gdf15 Gemin6 Ginm1 Glipr1 Glrx Glrx5 Gna14 Gpbar1 Gpr22 Grhpr Grin2d H1f2
Hmgcl Hspb6 Ikbke Inf2 Irag1 Irak1 Irf2 Jun Kbtbd12 Kcnj2 Kdsr Khk Krt18 Lamtor1 Larp1b Lcn2 Ldhd Lhx6 Lratd1 Lrrc28 Lrrc51 Macroh2a1 Map2k1 Mctp2 Meig1
Mesp1 Mfsd11 Atr Mob3b Morc3 Mtch2 Mvp Naaladl2 Nadk Nebl Nedd9 Nek1 Nox4 Npepps Nrg1 Nup205 Omd P2rx4 Pard3b Pdcd1lg2 Pdhx Pef1 Phospho1 Pigq Pik3cb
Pla2g6 Pnliprp1 Podn Prg4 Prpf19 Prss22 Prss8 Psma4 Psmc1 Psmc4 Psmd4 Ptch2 Ptges Pygl Rarres1 Rec8 Rgs7 Rims2 S100a8 Sdr39u1 Sel1l3 Sgpl1 Sh3bp2 Sidt1 Slc13a2
Slc15a5 Slc17a8 Slc5a11 Slc6a5 Slco1c1 Smarca2 Smpd3 Srd5a1 Stambp Stbd1 Syne4 Tc2n Tfcp2l1 Them5 Tie1 Tle3 Tmem125 Tmem271rt Tmem71 Tmprss7 Tnk2 Tpmt Trappc3 Trip4 Tsku
Tuba8 Uap1l1 Ubd Ube4b Ugdh Blm Xirp1 Zbtb20

Down-regulated or lower (174):
A1bg, Abcg5, Adamts6, Ahctf1, Ank2, Ankrd10, Ankrd39, Ankrd55, Arhgef19, Arhgef37, Arrdc2, Arrdc4, Atp13a5, Avpr1a, Bag2, Bltp3b, Bmp10, Bmper, Cachd1, Cacnb4, Cant1, Cars1, Ccdc157, Ccp110, Cd200,
Cdc23, Cdon, Cercam, Chd1, Col4a4, Crlf3, Ctsc, D130043K22Rik, Daam2, Dcaf6, Dna2, Dnm3, Eogt, Epcip, Esr1, Esrp2, Evc2, Evpl, Fabp12, Fam117a, Fam163a, Fam187b, Fgf21, Fgfr4, Fip1l1,
Fkbp5, Fmo1, Fmo2, Fmo3, Fndc4, Frmd7, Fubp1, Gal3st4, Garem2, Gcc1, Gja1, Gnpda1, Gramd1a, Gramd4, Grik3, Hand2, Hip1r, Hmcn2, Hnrnpd, Hs6st1, Hsf2, Hspa12a, Il1rl2, Il2rb, Il6ra,
Inpp5e, Irak1bp1, Kansl1l, Kcnrg, Kdm6a, Krt10, Kyat1, Letmd1, Lgr5, Lhpp, Lnx1, Lratd2, Ltbp3, Malrd1, Marchf7, Mcc, Mertk, Mfsd2a, Mindy4b-ps, Mroh9, Nhlrc4, Nkd1, Nlgn2, Npbwr1, Nr1i3,
Nrxn2, Oat, Onecut2, Or4e2, Osbpl7, Pald1, Pcp4l1, Pcsk5, Pde2a, Phactr3, Piezo2, Piga, Plxnb1, Pold1, Ppl, Prelid3b, Prickle1, Prkab1, Prlr, Prodh2, Ptpdc1, Rab27a, Rabggta, Rac3, Rbpj,
Rdh16, Rfx4, Rlbp1, Sall1, Sav1, Secisbp2l, Selp, Septin3, Sf3b1, Sgsm1, Shld2, SIAH1, Slc16a5, Slc1a2, Slc25a22, Slc29a1, Slc2a13, Slco4c1, Smad7, Smarcd2, Spata2l, Spink5, Srrm4, Stambpl1, Steap2,
Styx, Sybu, Tcim, Tead1, Tent5c, Tfdp2, Thsd4, Tial1, Tmem50b, Togaram2, Trim24, Trpm6, Ubqln4, Vegfa, Veph1, Vsx1, Wipf3, Zap70, Zbed4, Zbtb39, Zfp276, Zfp516, ZNF292, ZNF397
